Organism: Homo sapiens
Source: Harmonizome dataset LINCS L1000 CMAP Signatures of Differentially Expressed Genes for Small Molecules
Set type: small molecule perturbation
Association: gene-small molecule associations by differential expression of gene following small molecule perturbation
Measurement: gene expression by L1000 assay

Increased expression (59):
CLEC3B, CYP4B1, SERPINB9, SERPINB1, DSTN, AKR1C3, S100P, AKR1C2, ADD3, CAV1, HILPDA, DEFB1, ATF3, PDGFRL, 1060P11.3, ADIRF, JCHAIN, DNAJC12, ELF3, GULP1, ANXA4, ADAMTS1, FBLN1, TM4SF1, AKR1C1,
IL1R1, SLC38A2, KYNU, PSMF1, ABL1, ADH1B, LGALS3BP, DCN, TSC22D1, CAMK2N1, SELENOP, GNG11, KLF4, CLU, BNIP3L, LPCAT1, CEACAM6, ACKR3, SAT1, KRT19, C1S, PTGS2, ENPP2, CST3, TSPAN4,
CRIP1, PLAU, KRT18, IFI27, TMBIM1, FGFR2, DEPP1, SINHCAF, MEIS1

Decreased expression (36):
APOE, ATAD2, BUB1, CDC25A, CDH2, CXCL8, GRB14, HACD3, HOMER1, HOXC6, IFRD2, KIF14, KIF20A, LAGE3, NACC2, PBX3, PCDH9, PDGFC, PLK1, PLOD2, POSTN, RAD51C, SACS, SFRP1, SHCBP1,
SPOCK1, SPP1, SRM, SULF1, TIMM9, TNC, TPM1, TRPS1, USP13, VCAN, ZNF586

Gene list: BRD-K04887706_AKT-inhibitor-1-2_SKBR3_24_h_3.33_um
